# ionomycin-871

Organism: Homo sapiens
Source: Harmonizome dataset CMAP Signatures of Differentially Expressed Genes for Small Molecules
Set type: small molecule perturbation
Association: gene-small molecule associations by differential expression of gene following small molecule perturbation
Measurement: gene expression by microarray

Increased expression (99):
AASS ACE ADAM22 ANG ANKRD7 APOE ARHGEF15 ARMCX4 ATF6 BAZ1B CADM3 CALD1 CALR CCDC69 CD96 CDKL1 CHAC1 CHRNB1 CLEC10A COL2A1 COL6A1 CRH CSRP3 CTBS CTDSPL
CYP39A1 DACH1 DDIT3 DNAJB9 EAF2 EIF4G2 ERN2 ETS2 F3 FKBP14 FLJ11292 FRMPD1 GPR107 HERPUD1 HOXD13 HSPA13 IL17RC IL6ST INHBE INTS15 IRAK3 IRF6 ISG20 ITGAL ITGB5
KRT12 MANF MAP3K8 MAPK8 MARS1 MED25 MINK1 MSL3 MT1H NEK11 NHERF2 OPA3 OR2J2 OSBP2 PARVB PAX8 PITPNM1 PLA2G3 PPP1R1A PRSS16 PSMB1 PTK6 RAP2B RARA RELB
RFPL1 RGS10 SAA3P SDF2L1 SEC24D SIM2 SLC16A4 SLC1A4 SLC7A11 SMC1A SMPDL3B ST6GAL1 STX5 TAF9B TM2D1 TMED7 TMEM39A TRIM2 UBQLN4 ZNF165 ZNF551 ZNF75D ZNF814 ZNF816

Decreased expression (97):
ABCB7, ACSS3, ACTR8, ADCY6, AKAP12, ALG12, ALKBH4, ALOX12P2, ANKZF1, BCL11B, BICD1, C5, CCZ1B, CEBPA, CEMIP2, CHST10, CLSPN, CPPED1, DFFB, DHCR24, DHX35, DRC8, F8, FIRRM, FKBP10,
FMO4, FRS2, GNA13, GPATCH1, GPR27, GRHL2, HDAC4, HOXC10, HSPA1L, IL10RB, ING3, ITGA5, KAT2A, KCNK15, KCNS3, KLHL2, LAMA5, LIN7A, LRFN3, LZTR1, MACROH2A2, MAP3K20, MBOAT2, MFSD12, MIS18BP1,
MMP9, NEDD4, NFAT5, NLRX1, OSGEPL1, PARD6A, PARP16, PCBP4, PIP5K1C, PLIN3, PPP1R3C, PPP4R3B, RAB11FIP5, RAPGEF6, RBL1, RBM42, RNPEPL1, RPS6KA4, SCML2, SEMA4A, SESN1, SLC31A2, SLC35C1, SLC38A12, SLC41A3,
SMCO4, SPINK4, SSBP3, STAG3L1, STBD1, TAF13, TAP1, TEAD1, THAP7, TRAPPC2, TRNAU1AP, UBXN6, UTP20, VEGFC, VGF, WDR19, YEATS4, ZBTB39, ZNF141, ZNF273, ZNF669, ZNF767P
